Organism: Homo sapiens
Source: CM4AI KOLF21J CRISPRi Gene Perturbation Atlas, Harmonizome

Up-regulated genes (275):
AADACL3, ABCB9, ABCG4, ADAM8, ADGRD1, ADPRM, AGAP2, AIFM3, AKAP5, AMN, ANO3, AOC3, API5, AQP7, ARHGAP18, ARHGAP40, ARL5C, ARMS2, ASB12, ATP13A1, ATP13A4, ATP13A5, AXDND1, BCO1, BDKRB2,
BEST3, BHLHE40, BOLA2, BTBD16, BTBD19, C10orf67, C12orf75, C17orf113, C4orf50, CABP4, CCDC154, CCDC166, CCDC42, CCDC87, CCL24, CCL5, CD164, CD274, CD28, CEACAM8, CFHR4, CHIT1, CIMAP1B, CITED1, CLIC5,
CLIP4, COL4A3, COXFA4L2, CPSF4L, CRYBB2, CSPG4, CSTA, CTRB1, CX3CL1, CXCL2, CYB5B, CYB5R1, CYP2B6, DEFB131B, DGKD, DIO3, DLX4, DNAAF19, DRICH1, DUSP26, DYNAP, EDIL3, EDN3, EIF3CL, EOMES,
EPHA5, EPOP, EXOC3L1, FAIM2, FBXO39, FLRT3, FN3K, FOXD1, FOXQ1, FUT6, FYB1, GASK1A, GATAD2A, GCNT3, GEMIN8, GFUS, GJA5, GLRB, GOLGA6D, GOLGA6L4, GPALPP1, GPATCH4, GPR20, H3C13, H4C14,
HAS1, HERPUD1, HLA-DMB, HNF1A, HTR3E, IDUA, IFT70B, IGFL2, IL11RA, IL1A, IL1B, IL6ST, INTS6, IRF4, IRGM, ITSN2, KAT2B, KATNB1, KCNF1, KCNK4, KCNK7, KIAA1755, KLK2, LCP2, LIME1,
LKAAEAR1, LMX1B, LPO, LRRK2, LY96, MICAL3, MNX1, MRPL53, MSRB2, MSX2, MTFP1, MYBPC1, MYO16, NAPSA, NCAN, NCAPD3, NCCRP1, NDUFAB1, NEURL1, NPIPA3, NRGN, NUTM2G, ODAD1, OGA, OR14J1,
OR51A7, PABPC1L2B, PARP6, PATE1, PCDHA2, PCDHA4, PCDHB8, PCDHGB2, PCP4L1, PDK4, PICK1, PLPP3, POU1F1, PPP1R3A, PRG2, PRSS36, PRSS56, PTGIR, PTH, PTPRQ, PTTG1IP, PXDC1, RAB32, RAET1E, RARS2,
RASSF5, RASSF9, RBBP8NL, RBM20, RBP5, RECQL, RELN, RERGL, RGS8, RIT1, RNF130, RPEL1, RPS6KA6, S100A3, SCART1, SCLY, SCN10A, SCRG1, SDR16C5, SERF1A, SFR1, SH2D6, SIGLEC16, SIRPB2, SLA2,
SLC10A5, SLC22A11, SLC22A24, SLC2A4, SLC35A3, SLC38A11, SLC46A2, SLC52A1, SLC6A20, SLC6A3, SLC9A3, SLCO2B1, SLK, SMARCB1, SNU13, SOST, SPATA9, SPDEF, SPINK6, SPNS2, ST18, ST6GALNAC1, STXBP5, SVOP, TAS2R42,
TAS2R5, TBC1D10C, TBL3, TCIM, TCTN1, TEKT5, TEX101, TEX12, TEX29, TGM1, THEM6, TIGIT, TIMD4, TM7SF3, TMA7B, TMEM132D, TMEM176B, TMPRSS4, TNFRSF13C, TNFRSF14, TNFSF13B, TNFSF4, TRAF3IP3, TRAPPC3L, TREX2,
TRPA1, TRPC6, TSGA10IP, TTLL10, UGT2B7, ULBP3, UPK3B, VIT, VSTM2A, WBP2NL, WDR45B, WFDC11, WFIKKN2, XPNPEP2, ZBTB16, ZBTB9, ZC2HC1B, ZC3H10, ZFP92, ZFPL1, ZNF257, ZNF467, ZNF554, ZNF627, ZPBP

Silenced gene: MKRN2
